# Atorvastatin-250 uM in DMSO-Rat-Primary rat hepatocytes-0.67d

Organism: Rattus norvegicus
Source: Enrichr library DrugMatrix
Set type: genes differentially expressed in rat or human cells and tissues after a compound
Resource: https://ntp.niehs.nih.gov/drugmatrix/

Up-regulated or higher (299):
Abcb11, Abcc2, Abcc3, Abcf1, Acaa2, Acly, Acox1, Acsl4, Adora3, Adprs, Ahcy, Akr1a1, Akr1b15, Akr1d1, Akr7a3, Aldh3a2, Amfr, Anapc11, Aox1, Ap1ar, Ap2m1, Apoc1, Arfgap3, Armc10, Asns,
Tat, Atf3, Atp5mc1, Atp6ap2, Baat, Banf1, Bcap31, Bet1, Bloc1s2, Bnip3l, C17h6orf62-ps1, C1qbp, C3, C4bpa, Canx, Casp4, Cavin3, Ccdc47, Cd14, Cebpd, Chac1, Churc1, Cisd1, Cisd3, Clu,
Cmbl, Cnn3, Comtd1, Copa, Cope, Copg1, Cox5a, Cp, Cpn1, Creg1, Creld2, Cth, Ctsd, Ctsl, Cuta, Cyb5a, Cyp3a23-3a1, Derl1, Dgat2, Dnajb9, Dnajc3, Eef1g, Eif2s1, Eif2s2, Eif3g,
Eif4ebp1, Eif4g2, Emc3, Enc1, Ephx1, Erlin1, Esd, Ets2, Exosc4, Fabp7, Fads3, Farsb, Fat1, Fdft1, Fgb, Fkbp11, Fmo5, Fth1, G0s2, G6pd, Gabarap, Gadd45a, Gar1, Gars1, Gc,
Gclm, Glrx3, Glyatl2, Gnpnat1, Grhpr, Gsr, Gsta2, Gstm1, Gsta3, Gstp1, Gtpbp2, Hadhb, Hbp1, Hbs1l, Herpud1, Hmgcr, Hmox1, Hspa5, Hspa8, Hspb8, Iars1, Ifrd1, Igsf11, Inhbe, Isyna1, Ivns1abp,
Jpt2, Kansl2, Kcna2, Kdelr2, Krcc1, Kti12, Lamp1, Lamtor1, Lars1, Lcn2, Ldha, Lgals3, Lman2l, LOC120101643, Lrrfip2, Lsm8, Mag, Maml3, Manf, Map2k1, Mapk6, Marchf6, Mat2b, Mgat2, Mgmt,
Mgst1, Mogs, Mrfap1, Mrps18b, Msmo1, Mthfd2, Mtor, Nap1l1, Nomo1, Npm1, Nqo1, Nsun2, Ntmt1, Nudc, Nupr1, Odc1, Orm1, Osbp, Osbpl9, Oser1, Ostf1, P4hb, Pck2, Pcsk6, Pdia3,
Pdia4, Pdrg1, Pelo, Perp, Pex14, Pgrmc1, Plk2, Plpp5, Pmm2, Pmp22, Pnpla2, Pold4, Polr2i, Ppa1, Ppm1a, Ppp1r15a, Ppp1r3c, Ppp2ca, Prdx1, Prdx2, Prps1, Psat1, Psmb3, Psmc1, Psmd11,
Psmd2, Psmg1, Ptgr1, Pts, Rab24, Rab6a, Rack1, Rbm10, Rbpms2, Rcl1, Reep6, Rexo2, RGD1561181, RGD1564906, RGD1565157, Rheb, Rmnd5a, Rnf10, Rnh1, Rnps1, Rpl10, Rpl29, Rpl32, Rpl35a, Rpl39,
Rpl6, Rps17, Rps3a, Rsad2, Sars1, Sdf2l1, Sdhb, Sec11a, Sec22b, Sec23b, Secisbp2l, Selenbp1, Septin2, Serp1, Shfl, Shmt2, Skap2, Slc38a2, Slc3a2, Slc48a1, Slc7a1, Slc7a5, Slpi, Smad5, Smim14,
Smpd1, Sod1, Sod2, Spcs3, Srm, Srsf5, Srxn1, Ssr2, Ssr3, Stbd1, Stmn1, Stradb, Stx5, Syvn1, Taldo1, Tbce, Tcp11l2, Tfg, Tm9sf2, Tmbim6, Tmed10, Tmed2, Tmed7, Tmed9, Tmem134,
Tmem147, Tmem248, Tmem50a, Tprg1l, Tpt1, Trnt1, Tst, Ube2b, Ube2f, Ubqln1, Ufsp2, Ugdh, Ugt2b15, Uso1, Vdac2, Wars1, Wdr45, Yars1, Yipf5, Ypel3, Ywhag, Zfp260, Zwint

Down-regulated or lower (301):
Abhd2 Acadl Acta1 Acta2 Adi1 Adm Adora2b Adss2 Agrn Alb Ankrd13c Anp32a Anpep Anxa5 Apcs Apoa1 Apoa2 Apoa5 Apoe Arf4 Arhgap8 Arl6ip5 Atp5f1c Atp5mc3 Atp6v1f
Avpr1a Babam2 Bmp1 Bri3 Bsg Bzw1 C13h1orf115 C2 Ca3 Calm2 Calm3 Cav1 Ccl2 Ccn2 Ccni Cd1d1 Cd276 Cd63 Cdc42 Cdh1 Cdh17 Cdv3l1 Cfl1 Cib1 Cidea
Cideb Cmtr1 Cnih4 Cnn2 Col4a1 Commd8 Comt Cops9 Cpb2 Cr1l Cstb Cul3 Cxcl11 Cxcl16 Cxcl9 Cxxc5 Cyp1a2 Cyp26b1 Cyp2c22 Cyp2c6 Ddx24 Depp1 Diaph1 Dio3 Dnaja2
Dnase2b Dnpep Dohh Dot1l Dsp Dstn Dusp3 Dync1i2 Dync1li2 Dynll2 Ebpl Eef1b2 Egln1 Enpp3 F10 Fabp1 Fbxo7 Flna Furin Gadd45gip1 Galnt5 Gbe1 Gda Gem Glod4
Gpat4 Gstt3 Gtf2b Gusb Gypc Hacd2 Hadh Havcr1 Hcfc1r1 Hdhd5 Hip1r Hmgn1 Hnrnpk Hnrnpm Hp Hprt1 Hrg Hsd17b6 Id3 Il1rap Ilk Immt Irf1 Irf7 Itih3
Itm2c Itpa Kank1 Khk Klf6 Kmt5a Kpna3 Lamp2 Laptm4b Lcat Ldhal1 Lgals3bp Lhpp LOC100910973 Lsr Ltap1 Lurap1l Lyplal1 Manba Memo1 Mfge8 Mfn2 Mgat1 Mgat4b Micos10
Mif Mpc1 Mrpl16 Mrpl17 Mrpl32 Mrpl43 Mrps12 Mrps16 Mrps7 Msrb1 Myadm Myh9 Ndufa5 Ndufb5 Ndufb8 Nf1 Nfe2l2 Ninj1 Nipsnap3a Nit1 Nlgn2 Nme2 Nr0b2 Nsdhl Oas1k
Ola1 Palm2akap2 Pcbp1 Pdcl3 Pdk1 Pdlim1 Pdlim5 Pecr Pfdn1 Pfdn5 Pgam1 Pgap6 Picalm Pitpnb Pkdcc Plat Plbd2 Plpp2 Pmpca Pon1 Popdc2 Ppfibp1 Ppp2cb Prdx4 Psma4
Psma5 Psmb10 Psmb9 Psmd6 Psme2 Pttg1ip Rab11a Rab21 Rac1 Rarres2 Rbis Rbp1 Reln RGD1563521 Rhoc Rnase4 Rnf128 Rnf130 Rnls Rpl12 Rpl23 Rpp14 Rps10 Rps11 Rps20
Rps6 Rps8 Rpsa Rras Rrp7a S100a16 Selenop Selenow Serpina3c Serpina3n Serpinb9 Sft2d1 Sh3bgr Slc16a3 Slc22a1 Slc39a10 Slc40a1 Sms Sox4 Spp2 Sptbn1 Srd5a1 Stap2 Sub1 Sult1a1
Sult1e1 Swi5 Tagln Tagln2 Tardbp Tbca Tceal8 Tes Tgm2 Timm13 Timm8a1 Tjp2 Tm4sf4 Tmem14c Tmem176a Tmem183a Tmem256 Tnfaip1 Tnfrsf12a Tnfrsf9 Tomm22 Tpm4 Trap1 Trappc1 Trex1
Tsen34 Tspan3 Ttc13 Ttc19 Tubb4b Tubb5 Txn1 Uba2 Ube2l6 Ubl3 Ugp2 UGT1A6 Uqcrh Usp18 Vdac3 Vps29 Vps9d1 Vtn Wbp1l Wdfy1 Wdr1 Wfdc2 Wsb2 Ybx3 Zfc3h1
Zfp36l1
